Organism: Homo sapiens
Source: Enrichr library LINCS L1000 Chem Pert
Set type: genes differentially expressed after treatment with a drug or compound
Resource: https://clue.io/

Up-regulated or higher (49):
ABLIM1, CAST, CD44, CD55, CD9, CHIC2, CHN1, CRISP3, ERBB3, FABP4, FBP1, FHL2, GLUL, GRB7, GRN, HLA-DQA1, HLA-DQB1, HNMT, IER5, IGL, KLF4, KRT19, LHFPL6, LXN, MELK,
NEDD9, NR2F1, NRIP1, OXTR, RAI14, RND3, RTN2, S100A10, SAMD4A, SCD, SCGB2A2, SLC2A10, SLC38A1, SLC38A2, ST6GALNAC2, STOM, TACSTD2, TFAP2B, TGM2, TNFSF10, TNS3, TRIM29, TUBB2A, VCAN

Down-regulated or lower (29):
WFDC2 HAPLN1 CA12 CKB PLN GEM RCAN2 COL9A3 EPHA3 NQO1 COL6A2 TIMP3 MMP9 PLCB1 REG1A ISG20 PIGB TRAPPC3 FHL1 CGRRF1 FOXF1 PRR15L HOXC10 SCG2 RRBP1
MEIS2 SCG5 ID4 MAGEA6

Gene set: LJP007 MCF7 24H-GDC-0068-0.37
